# SOX5 OE FETALCORTEX HUMAN GSE89057 RNASEQ UP

Organism: Homo sapiens
Source: ChEA3 benchmark signatures
Content: genes that go up after a single transcription factor is knocked out, knocked down or overexpressed (GEO study)

Genes (511):
ABR, ACTB, ACTG1, ACTR2, ACTR3, ADAM10, ADAM22, ADAMTSL3, ADCYAP1, ADGRF1, AFDN, AGAP1, AGTPBP1, AKAP6, AKAP9, AKT3, ALCAM, ANK3, ANKRD11, ANKRD12, ANKRD36, ANKRD36C, ANP32A, AP3D1, APLP2,
APP, ARFGEF3, ARGLU1, ARHGEF12, ARID4A, ARID5B, ARL4C, ARMCX3, ARNT2, ATCAY, ATN1, ATP1A1, ATP1A3, ATP1B1, ATP2B1, ATP2B4, ATRX, AUTS2, BACH2, BASP1, BAZ2B, BCL11B, BCLAF1, BEX1, BEX3,
BLOC1S6, BLTP3A, BMPR2, BOD1L1, BPTF, BRD3, BRD4, BTBD8, CACNA2D1, CACNG8, CADM2, CADM4, CADPS, CAMK2N1, CAMKV, CAND1, CANX, CCDC88A, CCNI, CCPG1, CCSER1, CD47, CDC42BPB, CDC50A, CDH11,
CDH2, CDR1, CDV3, CEP170, CHD2, CHD3, CHGB, CHML, CIC, CLASP2, CLSTN1, CMIP, CNTNAP2, CPE, CPLX2, CRACD, CREBBP, CRMP1, CSDE1, CSNK1A1, CSRNP3, CTNND2, CYCS, DAAM1, DBN1,
DCTN1, DDX17, DDX3X, DDX42, DDX5, DICER1, DLG5, DLGAP1, DLGAP5, DOK6, DPP6, DSEL, DUSP4, DYNC1H1, DYNC1LI2, DYNLL2, EEF1A1, EEF1G, EEF2, EIF3C, EIF4A1, EIF4A2, EIF4B, EIF4G1, EIF4G2,
EIF6, ELAVL2, ELAVL3, ENO2, EPB41L1, ERBB4, FAM168B, FHOD3, FLRT2, FMR1, FNBP1L, FOXG1, FRRS1L, FTH1, FUBP1, FXYD6, FYTTD1, GAD1, GAPDH, GIGYF2, GNAO1, GNAQ, GNAS, GNB1, GNG2,
GNG4, GNL1, GOLGA4, GOLGA8A, GOLGB1, GOLM1, GPM6A, GPRIN3, GRIA1, GRIA2, GRIK5, GRK3, GRM7, GSK3B, GTF2I, GUCY1A2, H1-0, H1-10, H3-3B, HDAC2, HDLBP, HIVEP2, HLA-DQA1, HMGA2, HMGN1,
HNRNPA1, HNRNPA2B1, HNRNPD, HNRNPDL, HNRNPH1, HNRNPK, HNRNPU, HNRNPUL2-BSCL2, HSP90AA1, HSP90AB1, HSP90B1, HSPA4, HSPA5, HSPA8, HSPD1, HSPH1, HTATSF1, IDS, IGF1, IGFBP5, ILF3, INA, INO80D, IVNS1ABP, JMJD1C,
JUN, KAT6B, KCNB1, KCTD12, KHDRBS3, KIAA0408, KIAA1328, KIDINS220, KIF21B, KIF3A, KIF3C, KIF5A, KIF5B, KIF5C, KLF12, KMT2D, LDHB, LGALS12, LIN7C, LLGL1, LMNB2, LMO7, LPP, LRP1B, LRRC7,
LST1, LUC7L3, MAB21L3, MACF1, MAF, MAGED1, MAGED4, MAGI2, MAP4K4, MAPK8IP3, MATR3, MEF2A, METAP2, MMP16, MORF4L1, MPRIP, MRFAP1, MT-ATP6, MT-CO2, MT-CO3, MT-CYB, MT-ND1, MT-ND4, MT-ND5, MT-ND6,
MTATP6P1, MTCL3, MTRNR2L1, MTRNR2L11, MTRNR2L6, MYCBP2, MYEF2, MYH10, MYH9, MYO5A, NAP1L4, NAP1L5, NAV2, NAV3, NBEA, NCAM1, NCAM2, NCOA2, NEDD4, NEGR1, NFAT5, NKTR, NMNAT2, NNAT, NOLC1,
NONO, NPM1, NPRL3, NPTXR, NR2F1, NR4A2, NRCAM, NREP, NRSN1, NRXN1, NRXN2, NSD2, NSG2, NTRK2, NUCKS1, NUCLEOLIN, NUMA1, OGA, OLFM1, OSBPL8, PABPC1, PAFAH1B1, PCDH10, PCDH17, PCDH19,
PCDH9, PCDHA@, PCLO, PCMTD2, PCNT, PCNX1, PDE4D, PDE4DIP, PDZD4, PDZRN3, PEG10, PEG3, PGAP1, PHF14, PHF20L1, PHF3, PIK3R1, PJA2, PKNOX2, PLLP, PLPPR4, PNISR, PNMA2, PNN, PODXL2,
PPFIA2, PPIA, PPIP5K2, PPM1A, PPM1L, PPP1R15A, PPP1R9B, PREPL, PRKACB, PRKAR1A, PRKAR2B, PRKCB, PRKCE, PRPF6, PRRC2A, PRRC2B, PRRC2C, PSMD12, PTCHD1, PTK2, PTMA, PTPN18, PTPRS, PTPRU, PUM1,
R3HDM1, R3HDM2, RAB1A, RAB3A, RABEP1, RASA1, RB1CC1, RBFOX2, RBM26, RBM33, RBM39, RC3H2, RELN, RERE, REV3L, RND3, RNF152, RNPS1, ROBO1, ROBO2, RPAP2, RPL13A, RPL14, RPL3, RPL5,
RPL8, RPLP0, RPRM, RPS18, RPS27A, RPS3, RPS4X, RPS6, RSF1, RTN1, RTN3, RTN4, RUFY3, RYR2, SACS, SAFB, SARS2, SATB1, SBK1, SCAMP5, SCG2, SENP7, SEPTIN3, SERBP1, SERINC1,
SESN3, SESTD1, SF3B1, SF3B2, SFPQ, SGCG, SHTN1, SIAE, SIPA1L2, SLC8A1, SLIT1, SMAD2, SMARCA2, SMARCA4, SMARCA5, SMC1A, SMIM29, SNAP25, SOBP, SOD2, SORBS2, SOX11, SOX4, SOX5, SPEN,
SPIRE1, SPOCK1, SPRY2, SPTAN1, SPTBN1, SRGAP1, SRPK2, SRRM1, SRRM2, SRSF11, ST6GAL2, STMN1, STMN2, STMN4, STUM, STX1B, STXBP1, SUB1, SYNCRIP, SYNGAP1, SYP, SYT1, TAOK1, TBC1D8B, TBC1D9,
TCERG1, TCF20, TCF7L2, TCP1, TENM3, TET2, TIMP2, TLE5, TM9SF3, TMEM106B, TMEM45A, TMSB10, TMSB4X, TOMM20, TOP2B, TPM3, TPM4, TPR, TPT1, TRIM2, TRIO, TRPM3, TRPS1, TSC22D1, TSPAN14,
TSPAN7, TSPYL1, TTC3, U2SURP, UBA2, UBA52, UBA6, UBC, UCHL1, VASH1, VGF, VPS13C, VSTM2A, VSTM2L, WDFY3, WDR26, WDR74, XKR4, YBX1, YWHAE, YWHAG, YWHAZ, ZC3H11A, ZC3H13, ZEB2,
ZFHX3, ZMIZ1, ZNF33A, ZNF354B, ZNF385D, ZNF608, ZNF638, ZNF644, ZNF704, ZNF91, ZRANB2
